Organism: Homo sapiens
Source: Enrichr library LINCS L1000 Chem Pert Consensus Sigs
Set type: genes differentially expressed after treatment with a drug or compound
Resource: https://maayanlab.cloud/sigcom-lincs/#/Download

Up-regulated or higher (241):
TCTN3, ENOPH1, ECM1, LEPR, COL18A1, UQCR11, MAGT1, SLC2A4RG, TFPI2, PRCP, GUK1, UQCRQ, CLIC5, CA2, GAA, HEBP1, EPCAM, FGFR3, PLS3, CDH1, PFKM, NUCB1, GUCY1A1, ADH1B, SLC35F2,
SLC39A4, ASAP2, LRPAP1, COX7A2L, CXCL12, CAD, IRAK1, ZFAND1, CRTAP, ACADM, RASA4, SSR4, SEZ6L2, TPD52, CRABP2, SDC1, APLP1, SPCS1, FABP4, PPIC, MCUR1, LTBP3, SLC39A8, GALNT12, POLR2I,
TSPAN7, LEF1, ASAH1, LTA4H, PPP1R7, FHL1, AP3S1, PGAM1, CARS2, DNAJC10, FAH, ORM1, SCG5, MXRA5, ETFB, NAAA, MYOF, REEP5, RBP1, FBXO41, UBE2E3, TSPAN3, CYB561, CALD1, CA12,
CELSR1, MSLN, WASF3, ARPC1B, PRDX3, LYPLA1, SH3YL1, ARL6IP5, HTRA1, NPDC1, MCCC2, ALDH18A1, LAMTOR2, SSR3, QDPR, CPM, MAN2B2, AHCY, GPX1, SYBU, CCNB1IP1, CFAP298, FKBP1B, ACP1, RER1,
UBE2G2, MPHOSPH9, DAD1, LAMB2, PRSS21, MMP11, SELENOW, TTC3, F3, NDUFA7, PRDX2, RXYLT1, ASPN, ISYNA1, HADH, ISG15, FKBP11, GGCT, HSD17B4, SUCLG2, ACAT1, SCUBE2, GTF3A, ZNF264, CRYL1,
BACE2, ITFG1, DDOST, PYCR1, EHBP1, OAT, PDIA3, ADD3, ATP6AP2, PXMP2, SCP2, COL3A1, ATP6V0B, EEF1A2, TMED10, CPB1, TAPBP, THY1, FABP5, CLEC11A, FOSB, SDF4, XPOT, BTG3, SAP18,
MFSD1, FOS, ICMT, CD44, TGFBI, ADIRF, PLPPR4, COG7, SCG2, ITGB1BP1, UROS, KDELR2, EREG, PCOLCE, NMU, PRPS1, ATP6AP1, COL6A3, P4HB, MSX1, CXCL14, POSTN, SPARCL1, ARPC1A, LAMA5,
APLP2, RPIA, MLF1, FTO, PLVAP, FAM120A, ALDH5A1, PER2, CHMP3, CTSZ, RGS10, GLUD1, SERPINA5, XPNPEP1, SLC39A6, GPI, BSG, ATP6V0E2, VWA8, OXCT1, GRB14, ALDOA, CSDE1, SERPINA1, RETSAT,
PDK4, BDH1, SUN1, C3, P4HTM, PPT1, BABAM2, PIGT, MUC16, LETMD1, UFM1, IFITM2, EIF2S3, OGFOD3, BCAP31, PDIA6, SNX10, MAOA, DNAJC12, EGR1, UPF3A, FCGRT, STT3A, HLTF, BECN1,
HACD2, GLUD2, TM9SF2, TMEM47, PAPSS1, IFI27, NDUFA3, CXADR, TMEM14A, LRBA, TGFA, NQO2, CPE, RPS5, RGCC, ATRAID

Down-regulated or lower (248):
ABL1, ACBD3, ADM, ADNP, AKR1C2, AMIGO2, APOD, ARHGEF7, ARID4B, ARID5B, ASF1A, ATF5, AURKA, AURKB, AUTS2, AVPI1, BACH1, BAG3, BMP7, BMPR1A, BNIP3L, BTBD3, BTG1, BTG2, CANT1,
CASC3, CCNA2, CCNG2, CD55, CDC20, CDC25A, CDC25B, CDC42EP3, CDC42EP4, CDK17, CDKN1B, CHIC2, CHMP6, CHST2, CKS2, CREB1, CREM, CRNKL1, CSGALNACT1, CSNK1D, CX3CR1, DDX52, DLGAP5, DNAJB1, DUOX2,
DUSP14, DUSP5, DUSP6, EGLN2, EIF4A3, EIF5, ENAH, ENC1, EPHB3, FADS1, FBXO21, FBXO34, FDFT1, FERMT2, FLRT3, FOXO3, GAREM1, GCH1, GLDC, GLRX, GPX2, GRB10, GSPT2, GTPBP8, HAS2,
HBP1, HERPUD1, HES1, HMGB2, HMGCR, HMGCS1, HMOX1, HOPX, HPGD, HSPA2, HSPA8, ID2, ID4, IDI1, IER5, IGF1R, IMP3, INSIG1, IRF2, IRF4, IST1, JARID2, JMJD6, JPT1, JUND,
KCNMB1, KEAP1, KIF2C, KLHDC2, KLK5, KPNA2, KRT15, KYNU, LANCL2, LDLR, LGR4, LIPG, LYPD3, MARCKS, MARCKSL1, MBNL2, ME1, MED17, MED21, MGAT2, MLLT11, MRPL12, MSMO1, MYC, MYH11,
MYO10, NDC80, NFKBIA, NGDN, NIT1, NKX3-1, NMI, NOL11, NOTCH2NLA, NPAT, NPTX1, NRBF2, NSDHL, NUP85, NXN, PANK2, PCNA, PCP4, PELO, PHF3, PIM2, PLCXD1, PLIN2, PLK1, PLPP3,
PNPLA3, PNRC1, POU2AF1, PPFIBP2, PPM1D, PPP1R12A, PPP2R2A, PROM1, PRPF4, PSMC6, PSMD11, PSMD12, PSMG2, PSRC1, PTN, PTRH2, PTX3, PUF60, RAB9A, RASA1, RBM38, RBPJ, RGS2, RHOG, RIN2,
RNF111, RNF19B, RRAS2, S100A12, S100A8, S100P, SAP30, SASH1, SASH3, SC5D, SCAF8, SCAND1, SCRG1, SERPINB5, SGK1, SIX2, SLC12A2, SLC2A6, SLC38A2, SLC61A1, SMAD3, SNRPB2, SOBP, SOCS1, SORL1,
SOSTDC1, SOX13, SOX4, SQLE, SQSTM1, STAM, SYNJ2, SYNM, SYNRG, TAF5, TBL1X, TCN1, TEFM, TEX10, TFAP2C, TGFBR3, TGIF1, TIMM9, TLE1, TLE4, TMEM41B, TMEM50A, TMPO, TNFRSF1A, TP63,
TPST1, TRAF4, TRIM2, TRIM29, TRIM32, TSPAN14, TSPYL5, TTK, TUBB3, TUBB4B, TUFT1, TXNDC9, TXNRD1, UBAP2L, VEZF1, WEE1, WTAP, ZBED1, ZBED5, ZBTB16, ZFP36L1, ZHX2, ZMIZ1

Gene list: Bisindolylmaleimide-Ix
